# Ret Mechanoreceptors Laser Column GSE114193 1

Organism: Mus musculus
Source: Enrichr library RNAseq Automatic GEO Signatures Mouse
Set type: genes differentially expressed between conditions of a GEO RNA-seq study

Up-regulated or higher (250):
Dnaaf8, Atp6ap1l, Tmt1a3, Srrm3, Atxn7l2, Cwc22rt7, Trappc2b, Ap2a1, Slc16a5, Slc45a3, Vash1, Tpbgl, Isl2, Esr1, Slc25a25, Kirrel3, Cntnap4, Slc9a1, Sh2d3c, Pcdha2, Snrpd3, Fbrs, Ubtd2, Trpc4, B3galnt1,
Sgms2, Smco3, Fxr2, Tm2d2, Ptprn2, Mmgt1, Ccdc40, Ttc39c, Rgmb, Heatr5b, Sv2b, Pcyox1l, Nrp1, Tmem200a, Entrep2, Pnma1, Cwc22rt1, Cwc22rt6, Kcnh2, Sphkap, Mfap3l, Large1, Tmem63b, Adamts19, Speer1j,
Prima1, Gpr173, Chml, Plekhm3, Pmfbp1, Ap1s1, P2rx3, Mmp15, Syvn1, Shisa5, Hcn4, Stk32c, Pcdhga2, Chrm4, Pomgnt2, Lcor, Ufsp1, Lrfn2, Gm28042, Pou6f2, Epn1, Chst8, Etv4, Lpgat1, Ndst1,
Entpd7, Adat2, Amigo1, Tmem231, Cck, Cnr1, TMEM28, Pcdha3, Lpcat1, Colgalt1, Cbln2, Mpz, Lancl3, Chp1, Alg10, Tmem108, Adissp, Cotl1, Bend4, Rps19-ps6, Prkab2, Tspan8, Lypla2, Vgf, Gda,
Slitrk5, Efna2, Chst15, Lars2, Porcn, Dio3, Slc5a5, Gjd2, Slc68a1, Slc12a9, Zbtb5, Lmtk3, Capn1, Tmem132a, Cbln4, Slc17a7, Sv2a, Pgap6, Pld3, Pag1, Rps6ka2, Ttc22, Tmem14c, Slit1, Plxna3,
Clcn2, Zfp108, Gm14150, Speer1a, Gphr, Jag2, Ogfod3, Ube4a, St6gal1, Card11, Sorcs3, Limk1, Hid1, Nbeal2, Dolk, Pcdha12, Syt9, Tex2, Ppp5c, Prkag2, Chrm3, Gpr158, Clcn6, Fam171a2, Ccdc68,
Endod1, Acp2, Inha, Speer1f, Ccdc112, Mgst3, Yipf2, Zdhhc22, Cystm1, Cwc22, Cwc22rt5, Eef1akmt3, Rab5b, Adamts3, Gm5575, Lrrc55, Dyrk1b, Xkr7, GM20390, Nr5a2, Ptges3-ps, Cemip2, Sertad4b, Cpne3, Rcor2,
Clptm1, Ptgir, Rbp1, Snapc1, Pcyox1, Atp5mc1, H1f11-ps, Enpp4, Rabac1, Nkain3, Baiap2l1, Vwc2l, Gm20683, Narf, Slc27a4, H2-DMa, Kcnc3, Arl6ip1, Sc5d, Zdhhc23, Sprn, Map3k10, Cd151, Cyb561, Gm10046,
Tbc1d25, Lpcat4, Pcdhb2, Ntng2, Cwc22rt4, Nceh1, Htr1d, Kcna1, Pcdha11, Mctp1, Hcrtr1, AI854703, Dkkl1, Atp1a1, Mfsd1, Susd4, Trim13, Cwc22rt2, Cemip, Kitl, Rassf5, Sgpp2, Rspo4, GM15662, Tmem265,
Slc36a1, F2r, Speer1n, Ptger3, Tcp10b, Kcnh6, Tmem117, Has3, Gm45062, Krtcap2, Pcdhga3, Kctd16, Gm21988, Ptgfr, Pcdhgb6, Calcb, Klhl9, Elovl5, Wipf3, Lrrc8b, Gpx3, Slc2a3, St6galnac5, Scaf1, Onecut3

Down-regulated or lower (250):
1700128F08Rik, 4930432E11Rik, 4930444P10Rik, 4930518I15Rik, 4932414N04Rik, 4932416K20Rik, 5730480H06Rik, 9230106D20Rik, 9930111J21Rik2, Abca4, Abcb11, AC132444.6, AC168977.1, AC182748.3, Accsl, Acss3, Add3, Alg6, Arhgef3, Arl14epl, Astl, Avpr1a, Bmp4, Bnip5, Bpifc,
Bspry, Calcoco1, Capg, Caps2, Cpb2, Casp4, Ccdc121, Cd22, Cd3d, Cdh16, Cdh23, Cdk18, Cdnf, Cenph, Cfap221, Chrm1, Cimip5, Clca2, Clec4a2, Clrn1, Cnn2, Crybg3, Csf2rb2, Cyp27b1, Cyp2c53-ps,
Dcstamp, Dnai7, Dok6, Eif4ebp1, Emid1, Epb42, Epha5, Evc, F5, Fam229b, Fbxl22, Fcgr2b, Fyco1, Gab3, Gal3st2, Gbp5, Gfap, Gin1, Gm10039, Gm10163, GM11027, Gm11346, Gm11490, Gm13369, Gm13477,
Gm13517, Gm14052, Gm15820, Gm16139, Gm16223, Gm17131, Gm17132, GM17402, GM17615, Gm17916, Gm17976, Gm18186, Gm18304, GM20678, Gm20696, Gm21244, GM21750, GM21897, GM21962, Gm28969, Gm29179, Gm29288, Gm29474, Gm29617, Gm32810,
Gm37102, Gm37601, Gm3973, Gm42647, Gm42669, Gm42672, Gm42927, Gm43158, Gm43720, Gm44213, Gm45038, Gm4853, Gm5590, Gm5862, Gm6858, Gm6882, Gm8502, GM9818, Gm9930, Gphb5, Gpr101, Gpr4, Grhl3, H2-K1, H3f3a-ps2,
Hacl1, Hba-a1, Hbb-bs, Hddc3, Hephl1, Hes7, Hsd3b9, Htr2a, Dap, Ier5, Ifi203, Ift80, Igsf11, Il16, Il18rap, Il1rl2, Itgam, Itgb2l, Jchain, Kcne4, Kcnmb4, Kdm5d, Klhl30, Krt2, Lfng,
Lgi1, Lpl, Lrrc74a, Mc2r, Mdm4-ps, Meis1, Mertk, Mitf, Mlph, Mob3c, Mrgprx2, Mt2, Muc2, Muc4, Mx1, Myl6b, Ncf2, Ndnf, Nek11, Nell1, Nhsl1, Niban1, Nim1k, Nmral1, Nox4,
Nrip2, Obox4-ps27, Ocstamp, Or10ad1, Or51q1c, Otos, Pappa, Pard3b, Parp12, Phxr4, Pign, Pik3r5, Pkib, Pla2g4b, Pla2r1, Plaat3, Plscr5, Polq, Ppp2r5a, Psd4, Psg23, Rara, Reg2, Ren1, Rerg,
Rnft1, RP23-234F23.1, RP24-156K15.2, Rpia, Rpl17-ps5, Rps2-ps10, Rps27a-ps3, Scd4, Scfd2, Scin, Sdr9c7, Serhl, Serpina1b, Sgk3, Sh2d4a, Shisa9, Shq1, Siglecl2, Skint8, Slc10a2, Slc25a34, Slc26a3, Slc26a9, Slc39a1, Slc6a18,
Slfn9, Slpi, Snai2, Speer4b, Spice1, Sprr2a2, Srgn, St18, St3gal6, Styk1, Sult5a1, Tex13b, Tgm4, Tlr1, Tmc5, Tnfrsf10b, Tor1aip1, Tpo, Traf5, Trim12c, Trim40, Uty, Wnt16, Yy2, Zfp964

Study: GSE114193
